Pentamidine (isethionate)_NCI-H2347
Homo sapiens, Harmonizome dataset Tahoe Therapeutics Tahoe 100M Perturbation Atlas

Pentamidine (isethionate) perturbation in NCI-H2347 cell line (Tahoe Therapeutics)

Set type: drug perturbation
Association: gene-drug perturbation associations by differential expression of gene following drug perturbation
Measurement: gene expression by RNA-seq

Increased expression (100):
PLEC, HNRNPH1, HMGB2, RPS2, RPL35A, HILPDA, PPP1R15A, HSP90AB1, RPS7, FOS, RPL13A, IRF2BP2, COL6A1, RPL41, KCNMA1, BZW1, RPL14, LRRC23, EGR1, GADD45B, TPT1, AKAP12, RRM2, SLC9A1, UQCC5,
SEMA3B, DNAJA1, ZC3H3, CNNM4, CCDC200, FGFR1, MCL1, FGFR2, CDH13, ERRFI1, EEF1B2, B2M, NAB2, COX6C, MMADHC, PPP1R13B, STC1, ZFYVE21, TVP23B, CDPF1, LRRC75A, ITPR1, ELOC, TOLLIP, STPG4,
TNFRSF10D, TIMP3, PDE4D, COX7B, ZNF433, CYCS, ST3GAL6, FOSB, ZEB1, SLC25A5, UBE2I, IGF2BP3, SAFB2, TMEM158, COL6A3, ORMDL3, LARS1, SOD2, AHDC1, DYNLL2, EPB41L2, NDUFB8, AUTS2, FAM53C, PPP1R3C,
MYLIP, DNAJC9, RPL3, PNRC2, BLOC1S2, MAT2A, ANKRD37, ERO1B, FRMD4A, LSM14B, GCH1, SERPINE1, THAP12, IRF3, CALCOCO2, H2AC6, PTCHD4, KPNA5, SIRT2, CRYBG2, FLII, SERPINE2, SLC25A4, GPN3, CAB39L

Decreased expression (100):
- GAPDH (glyceraldehyde-3-phosphate dehydrogenase)
- POTEF (POTE ankyrin domain family member F)
- FN1 (fibronectin 1)
- UBC (ubiquitin C)
- TMSB10 (thymosin beta 10)
- ACTG1 (actin gamma 1)
- ITGA2 (integrin subunit alpha 2)
- PABPC1 (poly(A) binding protein cytoplasmic 1)
- PTMA (prothymosin alpha)
- LPP (LIM domain containing preferred translocation partner in lipoma)
- NDRG1 (N-myc downstream regulated 1)
- FNDC3B (fibronectin type III domain containing 3B)
- LIMCH1 (LIM and calponin homology domains 1)
- SAMD4A (sterile alpha motif domain containing 4A)
- HSPA5 (heat shock protein family A (Hsp70) member 5)
- ASPH (aspartate beta-hydroxylase)
- YWHAZ (tyrosine 3-monooxygenase/tryptophan 5-monooxygenase activation protein zeta)
- S100A6 (S100 calcium binding protein A6)
- FBXO32 (F-box protein 32)
- ERBIN (erbb2 interacting protein)
- MYO6 (myosin VI)
- EXT1 (exostosin glycosyltransferase 1)
- TRIO (trio Rho guanine nucleotide exchange factor)
- GOLGA4 (golgin A4)
- KRT7 (keratin 7)
- GPRC5A (G protein-coupled receptor class C group 5 member A)
- LMO7 (LIM domain 7)
- EFNA5 (ephrin A5)
- ALCAM (activated leukocyte cell adhesion molecule)
- ENO1 (enolase 1)
- PTK2 (protein tyrosine kinase 2)
- CD2AP (CD2 associated protein)
- NPEPPS (aminopeptidase puromycin sensitive)
- FAM3C (FAM3 metabolism regulating signaling molecule C)
- AHNAK (AHNAK nucleoprotein)
- ZFP36L1 (ZFP36 like 1 zinc finger CCCH-type)
- P4HB (prolyl 4-hydroxylase subunit beta)
- FTH1 (ferritin heavy chain 1)
- TM4SF1 (transmembrane 4 L six family member 1)
- SMURF1 (SMAD specific E3 ubiquitin protein ligase 1)
- DSCAM (DS cell adhesion molecule)
- RBM25 (RNA binding motif protein 25)
- AKAP13 (A-kinase anchoring protein 13)
- PKM (pyruvate kinase M1/2)
- HSP90B1 (heat shock protein 90 beta family member 1)
- TOP1 (DNA topoisomerase I)
- APLP2 (amyloid beta precursor like protein 2)
- SOX4 (SRY-box transcription factor 4)
- RPL8 (ribosomal protein L8)
- ARID4B (AT-rich interaction domain 4B)
- STRN3 (striatin 3)
- DCBLD2 (discoidin, CUB and LCCL domain containing 2)
- RBM39 (RNA binding motif protein 39)
- MDK (midkine)
- LY6E (lymphocyte antigen 6 family member E)
- PRRC2C (proline rich coiled-coil 2C)
- RCOR1 (REST corepressor 1)
- FTL (ferritin light chain)
- PCBP2 (poly(rC) binding protein 2)
- CTNNA1 (catenin alpha 1)
- MAP4 (microtubule associated protein 4)
- ZBTB20 (zinc finger and BTB domain containing 20)
- ERO1A (endoplasmic reticulum oxidoreductase 1 alpha)
- P4HA1 (prolyl 4-hydroxylase subunit alpha 1)
- RALGPS2 (Ral GEF with PH domain and SH3 binding motif 2)
- ZSWIM6 (zinc finger SWIM-type containing 6)
- IFI27 (interferon alpha inducible protein 27)
- ADAM9 (ADAM metallopeptidase domain 9)
- RICTOR (RPTOR independent companion of MTOR complex 2)
- S100A10 (S100 calcium binding protein A10)
- NAV2 (neuron navigator 2)
- TMEM165 (transmembrane protein 165)
- RPS23 (ribosomal protein S23)
- CANX (calnexin)
- ELF3 (E74 like ETS transcription factor 3)
- SLC38A1 (solute carrier family 38 member 1)
- CALR (calreticulin)
- SH3KBP1 (SH3 domain containing kinase binding protein 1)
- ZFAND3 (zinc finger AN1-type containing 3)
- ITCH (itchy E3 ubiquitin protein ligase)
- KMT2E (lysine methyltransferase 2E (inactive))
- CTNND1 (catenin delta 1)
- NUCKS1 (nuclear casein kinase and cyclin dependent kinase substrate 1)
- GNAS (GNAS complex locus)
- COPA (coat protein complex I subunit alpha)
- AP3B1 (adaptor related protein complex 3 subunit beta 1)
- KMT2C (lysine methyltransferase 2C)
- CALU (calumenin)
- RPS27A (ribosomal protein S27a)
- RBPJ (recombination signal binding protein for immunoglobulin kappa J region)
- BASP1 (brain abundant membrane attached signal protein 1)
- SEC31A (SEC31 homolog A, COPII component)
- LRBA (LPS responsive beige-like anchor protein)
- NR3C1 (nuclear receptor subfamily 3 group C member 1)
- MAP1B (microtubule associated protein 1B)
- UBE2H (ubiquitin conjugating enzyme E2 H)
- TBL1XR1 (TBL1X/Y related 1)
- PGK1 (phosphoglycerate kinase 1)
- UBR5 (ubiquitin protein ligase E3 component n-recognin 5)
- WASF2 (WASP family member 2)
